Organism: Homo sapiens
Source: Harmonizome dataset LINCS L1000 CMAP Chemical Perturbation Consensus Signatures
Set type: small molecule perturbation
Association: gene-small molecule associations by differential expression of gene following small molecule perturbation
Measurement: gene expression by L1000 assay

Increased expression (64):
LYN, METTL13, DERA, HSPA8, NAMPT, FNDC11, KRT19, DUSP3, COG2, CABYR, CPA1, ENOSF1, GLUL, SLC5A6, RAB11FIP2, G0S2, PNLIP, PSMF1, CELA3B, HOXA1, MAPRE3, VGLL1, MKNK1, MDH2, PNLIPRP1,
RARS1, PLA2G2F, CTRB2, FBXL5, VPS33B, PSMD9, CTRC, GPR87, PREB, CLK3, INTS14, STRAP, CELA2A, MAPK13, CDV3, PTCD2, SPACA9, SUSD4, SLC12A5, PAX6, JAK2, JMJD4, SNRPA1, MAPKBP1, TBC1D1,
NCF2, LMO3, DHRS7B, CLPS, PELO, DEPP1, PEX5, CELA3A, SMARCAL1, CLEC7A, TFAP2C, MUSK, CPB1, ARPC3

Decreased expression (65):
- PLA2G4A (phospholipase A2 group IVA)
- DNAJB6 (DnaJ heat shock protein family (Hsp40) member B6)
- PLCB3 (phospholipase C beta 3)
- OR1F1 (olfactory receptor family 1 subfamily F member 1)
- NTS (neurotensin)
- ETS2 (ETS proto-oncogene 2, transcription factor)
- LGSN (lengsin, lens protein with glutamine synthetase domain)
- MAP4K4 (mitogen-activated protein kinase kinase kinase kinase 4)
- NYX (nyctalopin)
- ZNF197 (zinc finger protein 197)
- PXMP2 (peroxisomal membrane protein 2)
- TLE6 (TLE family member 6, subcortical maternal complex member)
- CHMP4A (charged multivesicular body protein 4A)
- MPPED1 (metallophosphoesterase domain containing 1)
- SCN2B (sodium voltage-gated channel beta subunit 2)
- NPEPL1 (aminopeptidase like 1)
- HSD17B14 (hydroxysteroid 17-beta dehydrogenase 14)
- AIPL1 (AIP like 1 HSP90 co-chaperone)
- HDAC9 (histone deacetylase 9)
- NPPA (natriuretic peptide A)
- SQSTM1 (sequestosome 1)
- SAMD14 (sterile alpha motif domain containing 14)
- RPS6KA1 (ribosomal protein S6 kinase A1)
- BDNF (brain derived neurotrophic factor)
- HMG20B (high mobility group 20B)
- PLSCR3 (phospholipid scramblase 3)
- GP1BB (glycoprotein Ib platelet subunit beta)
- WAS (WASP actin nucleation promoting factor)
- BTD (biotinidase)
- TMPRSS15 (transmembrane serine protease 15)
- DRD2 (dopamine receptor D2)
- EFNB1 (ephrin B1)
- ALDOA (aldolase, fructose-bisphosphate A)
- ADAMTS7 (ADAM metallopeptidase with thrombospondin type 1 motif 7)
- INPPL1 (inositol polyphosphate phosphatase like 1)
- KCNJ2 (potassium inwardly rectifying channel subfamily J member 2)
- GUCA1B (guanylate cyclase activator 1B)
- MAT2A (methionine adenosyltransferase 2A)
- IKZF1 (IKAROS family zinc finger 1)
- GGTLC2 (gamma-glutamyltransferase light chain 2)
- TRPV6 (transient receptor potential cation channel subfamily V member 6)
- EVX1 (even-skipped homeobox 1)
- VRTN (vertebrae development associated)
- MEF2D (myocyte enhancer factor 2D)
- PTPRS (protein tyrosine phosphatase receptor type S)
- SOX11 (SRY-box transcription factor 11)
- CCDC9 (coiled-coil domain containing 9)
- COPG1 (coat protein complex I subunit gamma 1)
- NMT2 (N-myristoyltransferase 2)
- SEC13 (SEC13 homolog, nuclear pore and COPII component)
- ALCAM (activated leukocyte cell adhesion molecule)
- UQCRQ (ubiquinol-cytochrome c reductase complex III subunit VII)
- EBI3 (Epstein-Barr virus induced 3)
- PLA2G7 (phospholipase A2 group VII)
- ZNF205 (zinc finger protein 205)
- TRO (trophinin)
- OR7A10 (olfactory receptor family 7 subfamily A member 10)
- ZNF613 (zinc finger protein 613)
- ELAVL3 (ELAV like RNA binding protein 3)
- LDB1 (LIM domain binding 1)
- UNC93B1 (unc-93B1 regulator of TLR signaling)
- PDE3A (phosphodiesterase 3A)
- CLTC (clathrin heavy chain)
- THTPA (thiamine triphosphatase)
- HNRNPL (heterogeneous nuclear ribonucleoprotein L)

Gene list: BRD-K06911479
